Gene list: GSE108654 Islets-vs-hESC-OE Hs Islets
Species: Homo sapiens
Database: Enrichr library Diabetes Perturbations GEO 2022
Study: GSE108654
Set type: genes differentially expressed in disease samples or models against controls
Resource: https://appyters.maayanlab.cloud/#/Gene_Expression_T2D_Signatures

Up-regulated or higher (238):
A2M, AADAC, ACTL10, ADAMTSL2, ADCYAP1, ADGRF5, ADGRL4, ADIRF, AKR1C3, ALDH1A3, AMY2A, AMY2B, ANKRD34C, ANO1, ANXA1, ANXA2, APCDD1L, APOH, ASPDH, AZGP1, BCL6B, BEX5, BHLHE41, BHMT2, BPIFC,
C1GALT1C1L, C1S, C3, CALCB, CASP4, CAT, CAV1, CCL2, CD14, CD44, CD9, CD93, CEACAM6, CEACAM7, CEL, CELA2A, CELA2B, CELA3A, CELA3B, CFC1B, CFTR, CHST15, CILP, CLEC2B, CLMN,
CLPS, CNRIP1, COL14A1, COL15A1, COL4A1, COLEC11, COX7A1, CPA1, CPA2, CPA3, CPA4, CPB1, CRP, CRYAB, CTRB1, CTRB2, CTRC, CTRL, CTSF, CUZD1, CXCL8, CYP1B1, DEFB1, DIRAS3, DNAJA4,
DNAJC15, DNAJC22, DPT, EDN3, EDNRB, EHD2, EHF, EIF1AY, ELAVL4, EMP1, ERG, ESM1, ESR1, F11, F5, FABP4, FAM43A, FAP, FGFBP1, FGL1, FILIP1L, FRZB, GABRG2, GBP2, GEM,
GNG11, GOPC, GP2, GRAP, HGF, HHATL, HLA-DRA, HLA-F, HSPA6, HSPB6, HTR1F, IAPP, IGFBP4, IGFBP7, IL11, IL32, IL33, IRAK4, ITIH4, KDR, KLHDC8A, KLK1, KRABD1, KRT17, KRT23,
KRT80, LAMC2, LAMC3, LGALS1, LIF, LIMCH1, LIMS4, LONRF3, LUM, LYNX1, MAGEH1, MEDAG, MGP, MMP1, MMP7, MRC1, MUC13, MUC6, MYOF, NAP1L5, NAT16, NCF2, NPY, NTN4, OLFM4,
OSMR, OXCT1, P2RY1, PCDHGA2, PDGFRB, PDIA2, PDZK1IP1, PECAM1, PEG3, PGR, PID1, PLA2G1B, PLAT, PLVAP, PM20D1, PNLIP, PNLIPRP1, PNLIPRP2, POSTN, PPP1R16B, PRDM1, PRG4, PRSS1, PRSS2, PRSS3,
PTGDS, PTGS2, PTPN20, QPCT, RBP4, REG1A, REG1B, REG3A, REG3G, REG4, RORC, RRAD, RRAGB, RTP4, RWDD2B, SCGB2A1, SERPINA3, SERPINB2, SERPINE1, SERPINI2, SFRP2, SGK1, SLC4A10, SOD3, SOX18,
SPARC, SPARCL1, SPHK1, SPP1, SRGN, STOM, SYCN, SYNGR4, TACSTD2, TCEAL6, TDRD9, TFCP2L1, TGFA, TGM2, THBS2, TM4SF1, TMEM45B, TNFAIP6, TNFRSF12A, TNFRSF14, TPSAB1, TRIM4, TRPV6, TSPAN8, TSPYL5,
UGT2A3, VCAM1, VWF, ZNF229, ZNF300, ZNF350, ZNF354C, ZNF365, ZNF502, ZNF572, ZNF582, ZNF680, ZXDA
